# CPC006 MCF7 24H-zm 336372-102.71

Organism: Homo sapiens
Source: Enrichr library LINCS L1000 Chem Pert
Set type: genes differentially expressed after treatment with a drug or compound
Resource: https://clue.io/

Up-regulated or higher (34):
- DHX38 (DEAH-box helicase 38)
- AMACR (alpha-methylacyl-CoA racemase)
- ASCL1 (achaete-scute family bHLH transcription factor 1)
- CRY2 (cryptochrome circadian regulator 2)
- GRID2 (glutamate ionotropic receptor delta type subunit 2)
- CDHR1 (cadherin related family member 1)
- JUN (Jun proto-oncogene, AP-1 transcription factor subunit)
- FOXF1 (forkhead box F1)
- BNC1 (basonuclin zinc finger protein 1)
- ERLIN1 (ER lipid raft associated 1)
- THAP11 (THAP domain containing 11)
- CBLL1 (Cbl proto-oncogene like 1)
- GCAT (glycine C-acetyltransferase)
- ASMTL (acetylserotonin O-methyltransferase like)
- ADCY2 (adenylate cyclase 2)
- CALM1 (calmodulin 1)
- DYNC2LI1 (dynein cytoplasmic 2 light intermediate chain 1)
- RRP8 (ribosomal RNA processing 8)
- DRD2 (dopamine receptor D2)
- EYA2 (EYA transcriptional coactivator and phosphatase 2)
- ADH5 (alcohol dehydrogenase 5 (class III), chi polypeptide)
- BHLHE40 (basic helix-loop-helix family member e40)
- CYP2W1 (cytochrome P450 family 2 subfamily W member 1)
- SMNDC1 (survival motor neuron domain containing 1)
- TRIM13 (tripartite motif containing 13)
- DDR2 (discoidin domain receptor tyrosine kinase 2)
- CDH3 (cadherin 3)
- FAM50A (family with sequence similarity 50 member A)
- EMX1 (empty spiracles homeobox 1)
- CD33 (CD33 molecule)
- ASRGL1 (asparaginase and isoaspartyl peptidase 1)
- CLN8 (CLN8 transmembrane ER and ERGIC protein)
- C2CD5 (C2 calcium dependent domain containing 5)
- SNCA (synuclein alpha)

Down-regulated or lower (25):
AAGAB, AHCYL2, AMZ2, ANKRA2, APAF1, ARRB2, CADM4, CBFA2T2, CDH18, CIZ1, CLPX, CNIH1, DAXX, DNAJC1, EGFR, GMNN, GPATCH3, GPR88, OXCT1, PKIG, RFC2, TFDP1, WASF3, WIPF2, ZC2HC1C
